Genes Down-Regulated In Influence Of Hdac4 Reduction On Expression In 9 Wk WT Mice GSE38218
Homo sapiens, Enrichr library HDSigDB Human 2021

Study: GSE38218
Set type: gene signatures collected for Huntington's disease research
Resource: https://www.hdinhd.org/

Genes (47):
ABCB10, AQP11, AQP3, ASB1, BHLHE22, C1QL3, CD200, CHL1, CSF2RB, DNAH9, EPHA6, FAM204A, HDAC4, IL2RG, KCTD4, KIF1A, LCP2, LYPD4, METTL27, MGST2, MYCL, MYCLP1, PCCA, PCDH19, PCNP,
PLBD1, PRDM8, PTPRK, PTPRU, RAB43, RCVRN, RNASE10, SLC2A14, SLC2A3, SLC7A14, SLIT1, SMTNL1, SPAAR, SPATA3, SPRN, STK25, SYT13, TENM2, TRIM42, UPK1B, UPP1, USP40
